CPC014 HT29 6H-s1120-10.0
Homo sapiens, Enrichr library LINCS L1000 Chem Pert

Set type: genes differentially expressed after treatment with a drug or compound
Resource: https://clue.io/

Up-regulated or higher (132):
- CAPN10 (calpain 10)
- RFX1 (regulatory factor X1)
- DTNA (dystrobrevin alpha)
- RAB3GAP2 (RAB3 GTPase activating non-catalytic protein subunit 2)
- C5 (complement C5)
- MEAK7 (MTOR associated protein MEAK7)
- NOX4 (NADPH oxidase 4)
- BAP1 (BRCA1 associated deubiquitinase 1)
- TAF1A (TATA-box binding protein associated factor, RNA polymerase I subunit A)
- LOXL2 (lysyl oxidase like 2)
- P4HTM (prolyl 4-hydroxylase, transmembrane)
- HTR5A (5-hydroxytryptamine receptor 5A)
- ODAD2 (outer dynein arm docking complex subunit 2)
- ZC3H7B (zinc finger CCCH-type containing 7B)
- APOE (apolipoprotein E)
- SLC30A10 (solute carrier family 30 member 10)
- NPHS1 (NPHS1 adhesion molecule, nephrin)
- VEGFA (vascular endothelial growth factor A)
- ATXN2L (ataxin 2 like)
- CCND2 (cyclin D2)
- DERA (deoxyribose-phosphate aldolase)
- PLSCR4 (phospholipid scramblase 4)
- TFEB (transcription factor EB)
- ITPR1 (inositol 1,4,5-trisphosphate receptor type 1)
- TP53BP1 (tumor protein p53 binding protein 1)
- CALD1 (caldesmon 1)
- PPP1R7 (protein phosphatase 1 regulatory subunit 7)
- RNASEH2A (ribonuclease H2 subunit A)
- SPN (sialophorin)
- ATP6V0A1 (ATPase H+ transporting V0 subunit a1)
- SRC (SRC proto-oncogene, non-receptor tyrosine kinase)
- NCKAP1 (NCK associated protein 1)
- AASS (aminoadipate-semialdehyde synthase)
- CCKBR (cholecystokinin B receptor)
- PLXNA1 (plexin A1)
- ARID5B (AT-rich interaction domain 5B)
- ODR4 (odr-4 GPCR localization factor homolog)
- XRCC4 (X-ray repair cross complementing 4)
- PODXL (podocalyxin like)
- SPPL2B (signal peptide peptidase like 2B)
- RPL31 (ribosomal protein L31)
- KDM4A (lysine demethylase 4A)
- CD24 (CD24 molecule)
- ARMC1 (armadillo repeat containing 1)
- PLPBP (pyridoxal phosphate binding protein)
- CRISP1 (cysteine rich secretory protein 1)
- SQLE (squalene epoxidase)
- PLXDC1 (plexin domain containing 1)
- NRCAM (neuronal cell adhesion molecule)
- SERPINB3 (serpin family B member 3)
- SORBS3 (sorbin and SH3 domain containing 3)
- CLTB (clathrin light chain B)
- POLR3F (RNA polymerase III subunit F)
- ZFAND5 (zinc finger AN1-type containing 5)
- PAGR1 (PAXIP1 associated glutamate rich protein 1)
- CCDC6 (coiled-coil domain containing 6)
- INHBE (inhibin subunit beta E)
- CCDC59 (coiled-coil domain containing 59)
- ATP2B2 (ATPase plasma membrane Ca2+ transporting 2)
- HIGD1B (HIG1 hypoxia inducible domain family member 1B)
- SLC38A6 (solute carrier family 38 member 6)
- AIRIM (AFG2 interacting ribosome maturation factor)
- PRC1 (protein regulator of cytokinesis 1)
- GET3 (guided entry of tail-anchored proteins factor 3, ATPase)
- OTUB1 (OTU deubiquitinase, ubiquitin aldehyde binding 1)
- CAPZA2 (capping actin protein of muscle Z-line subunit alpha 2)
- ARHGAP28 (Rho GTPase activating protein 28)
- LAP3 (leucine aminopeptidase 3)
- MAPKAPK2 (MAPK activated protein kinase 2)
- ENDOU (endonuclease, poly(U) specific)
- RBMX (RNA binding motif protein X-linked)
- FBXL12 (F-box and leucine rich repeat protein 12)
- C1orf116 (chromosome 1 open reading frame 116)
- INPP5D (inositol polyphosphate-5-phosphatase D)
- PTMA (prothymosin alpha)
- SZRD1 (SUZ RNA binding domain containing 1)
- FN1 (fibronectin 1)
- TLCD3A (TLC domain containing 3A)
- NR0B2 (nuclear receptor subfamily 0 group B member 2)
- DCLK1 (doublecortin like kinase 1)
- ZNF430 (zinc finger protein 430)
- GOLGA2 (golgin A2)
- NOTCH1 (notch receptor 1)
- ANKRD36BP2 (ankyrin repeat domain 36B pseudogene 2)
- WFDC8 (WAP four-disulfide core domain 8)
- SHTN1 (shootin 1)
- SLC22A1 (solute carrier family 22 member 1)
- NOSIP (nitric oxide synthase interacting protein)
- ABI2 (abl interactor 2)
- ENTPD6 (ectonucleoside triphosphate diphosphohydrolase 6)
- IFT81 (intraflagellar transport 81)
- ADIPOR2 (adiponectin receptor 2)
- PNLIPRP2 (pancreatic lipase related protein 2 (gene/pseudogene))
- PLS3 (plastin 3)
- ANKRA2 (ankyrin repeat family A member 2)
- INF2 (inverted formin 2)
- NR0B1 (nuclear receptor subfamily 0 group B member 1)
- ART1 (ADP-ribosyltransferase 1)
- C2CD2L (C2CD2 like)
- BCL7C (BAF chromatin remodeling complex subunit BCL7C)
- KCND3 (potassium voltage-gated channel subfamily D member 3)
- APPBP2 (amyloid beta precursor protein binding protein 2)
- PLXNB1 (plexin B1)
- TAF4 (TATA-box binding protein associated factor 4)
- SLC29A1 (solute carrier family 29 member 1 (Augustine blood group))
- PHGDH (phosphoglycerate dehydrogenase)
- PPIB (peptidylprolyl isomerase B)
- FAH (fumarylacetoacetate hydrolase)
- IL12A (interleukin 12A)
- SRPK3 (SRSF protein kinase 3)
- ETV2 (ETS variant transcription factor 2)
- ZNF10 (zinc finger protein 10)
- NFIB (nuclear factor I B)
- CACNA1B (calcium voltage-gated channel subunit alpha1 B)
- PPAN (peter pan homolog)
- FOXC2 (forkhead box C2)
- IQCH (IQ motif containing H)
- CLEC16A (C-type lectin domain containing 16A)
- PLP1 (proteolipid protein 1)
- SLC3A2 (solute carrier family 3 member 2)
- RFPL2 (ret finger protein like 2)
- CCNC (cyclin C)
- P4HA2 (prolyl 4-hydroxylase subunit alpha 2)
- PLSCR2 (phospholipid scramblase 2)
- PRCP (prolylcarboxypeptidase)
- CLEC4A (C-type lectin domain family 4 member A)
- CHML (CHM like Rab escort protein)
- SYK (spleen associated tyrosine kinase)
- CALU (calumenin)
- EI24 (EI24 autophagy associated transmembrane protein)
- RIMS2 (regulating synaptic membrane exocytosis 2)
- CA12 (carbonic anhydrase 12)

Down-regulated or lower (95):
- AAK1 (AP2 associated kinase 1)
- ABCA5 (ATP binding cassette subfamily A member 5)
- ABCA6 (ATP binding cassette subfamily A member 6)
- ABHD17A (abhydrolase domain containing 17A, depalmitoylase)
- ACAA1 (acetyl-CoA acyltransferase 1)
- ACAN (aggrecan)
- ACOT7 (acyl-CoA thioesterase 7)
- ADGRE5 (adhesion G protein-coupled receptor E5)
- ADM (adrenomedullin)
- AK2 (adenylate kinase 2)
- AKR1C1 (aldo-keto reductase family 1 member C1)
- AKR7A3 (aldo-keto reductase family 7 member A3)
- AOX1 (aldehyde oxidase 1)
- AP1S2 (adaptor related protein complex 1 subunit sigma 2)
- APEH (acylaminoacyl-peptide hydrolase)
- APOBR (apolipoprotein B receptor)
- ARHGAP15 (Rho GTPase activating protein 15)
- ARHGAP25 (Rho GTPase activating protein 25)
- ARHGAP33 (Rho GTPase activating protein 33)
- ARID4B (AT-rich interaction domain 4B)
- ARNT2 (aryl hydrocarbon receptor nuclear translocator 2)
- ATP2B1 (ATPase plasma membrane Ca2+ transporting 1)
- ATP5MG (ATP synthase membrane subunit g)
- ATP5PO (ATP synthase peripheral stalk subunit OSCP)
- ATP6V1D (ATPase H+ transporting V1 subunit D)
- ATXN1 (ataxin 1)
- ATXN7L1 (ataxin 7 like 1)
- BAHCC1 (BAH domain and coiled-coil containing 1)
- C2 (complement C2)
- CA5B (carbonic anhydrase 5B)
- CADM4 (cell adhesion molecule 4)
- CALM1 (calmodulin 1)
- CASP2 (caspase 2)
- CCL5 (C-C motif chemokine ligand 5)
- CD33 (CD33 molecule)
- CDK5RAP3 (CDK5 regulatory subunit associated protein 3)
- CENPM (centromere protein M)
- CEP57 (centrosomal protein 57)
- CHEK2 (checkpoint kinase 2)
- CHKB (choline kinase beta)
- CISD1 (CDGSH iron sulfur domain 1)
- CLN5 (CLN5 lysosomal BMP synthase)
- CNOT6 (CCR4-NOT transcription complex subunit 6)
- CRIPT (CXXC repeat containing interactor of PDZ3 domain)
- CROCC (ciliary rootlet coiled-coil, rootletin)
- CRY2 (cryptochrome circadian regulator 2)
- CSPG5 (chondroitin sulfate proteoglycan 5)
- CTNND1 (catenin delta 1)
- CYB5R4 (cytochrome b5 reductase 4)
- DDR1 (discoidin domain receptor tyrosine kinase 1)
- DMAC2L (distal membrane arm assembly component 2 like)
- DPP6 (dipeptidyl peptidase like 6)
- DPY19L2P2 (DPY19L2 pseudogene 2)
- EAF2 (ELL associated factor 2)
- EHMT1 (euchromatic histone lysine methyltransferase 1)
- EPHB3 (EPH receptor B3)
- ERAP2 (endoplasmic reticulum aminopeptidase 2)
- ETV4 (ETS variant transcription factor 4)
- FADS3 (fatty acid desaturase 3)
- G3BP2 (G3BP stress granule assembly factor 2)
- GAL3ST1 (galactose-3-O-sulfotransferase 1)
- GATA3 (GATA binding protein 3)
- GNPDA1 (glucosamine-6-phosphate deaminase 1)
- GUF1 (GTP binding elongation factor GUF1)
- GYS1 (glycogen synthase 1)
- HFE (homeostatic iron regulator)
- HGH1 (HGH1 cochaperone)
- HLA-DRA (major histocompatibility complex, class II, DR alpha)
- HNRNPH2 (heterogeneous nuclear ribonucleoprotein H2)
- HSPA1A (heat shock protein family A (Hsp70) member 1A)
- IFNA2 (interferon alpha 2)
- INTS15 (integrator complex subunit 15)
- JADE2 (jade family PHD finger 2)
- JMJD6 (jumonji domain containing 6, arginine demethylase and lysine hydroxylase)
- LINC00574 (long independently transcribed non-coding RNA 574)
- MRGBP (MRG domain binding protein)
- MRPL19 (mitochondrial ribosomal protein L19)
- MST1R (macrophage stimulating 1 receptor)
- NELFB (negative elongation factor complex member B)
- NPRL2 (NPR2 like, GATOR1 complex subunit)
- NRAS (NRAS proto-oncogene, GTPase)
- PRR15L (proline rich 15 like)
- RAD9A (RAD9 checkpoint clamp component A)
- SMNDC1 (survival motor neuron domain containing 1)
- STX4 (syntaxin 4)
- TBP (TATA-box binding protein)
- TMEM242 (transmembrane protein 242)
- UBE3C (ubiquitin protein ligase E3C)
- WNT6 (Wnt family member 6)
- ZSCAN5A (zinc finger and SCAN domain containing 5A)
- ZSWIM1 (zinc finger SWIM-type containing 1)
- ZWILCH (zwilch kinetochore protein)
- ZWINT (ZW10 interacting kinetochore protein)
- ZXDB (zinc finger X-linked duplicated B)
- ZXDC (ZXD family zinc finger C)
